Gene list: MGS1083 Murine C2C12 myotube 96h diff v 0h undiff GSE11415
Species: Mus musculus
Database: Enrichr library SysMyo Muscle Gene Sets
Study: GSE11415
Set type: genes differentially expressed in disease samples or models against controls
Resource: http://sys-myo.rhcloud.com/

Up-regulated or higher (142):
2310047D07Rik, 2900026A02Rik, 4930507D10Rik, 4931413K12Rik, 4933426K07Rik, 5730419F03Rik, 6720427I07Rik, A730056A06Rik, Abi2, Adam12, Adamtsl4, Adat1, AI429214, Alox15, Anapc13, Ankrd16, Ankrd44, Arid1b, Arsb, Atg9b, Bahd1, BC034090, BC037032, Best2, C87436,
Hpca, Calcoco1, Card6, Casc3, Cdh10, Cfap46, Chd3, Chst12, Cic, Clec2d, Clip2, Crebbp, Crybg2, Cxcr2, D630024D03Rik, Depp1, Dop1a, Enpp3, Gbx1, Gemin8, Gga1, Ggnbp2, Gja5, Gm16536, GM16586,
Gm27230, Gm38457, Gm5124, Gng7, Golim4, Gpatch8, Grik5, H1f4, H2-T3, Igkv4-57, Irf2, Irs2, Itln1, Klk1b26, Klk8, Kmt2a, Lcn9, Limd1, Lincmd1, Luzp1, Lysmd2, Lyz2, Med15, Mfng, Ncoa6,
Neurl4, Nipal2, Nppc, Oas1h, Osbpl7, Parp16, Paxbp1, Pcdh19, Pced1b, Pcgf2, Phc3, Phf21a, Phrf1, Pla2g2a, Pnpla3, Pomt1, Ppp1r2-ps9, Ppp3cc, Prss53, Ptgfrn, Rasal2, Rbfox1, Rell2, Rnf44, Ropn1l,
Senp3, Serpina11, Setd1b, Sit1, Slc16a3, Slc36a1, Slc39a9, Slc6a5, Smarcd1, Stap2, Supt6, Tcf23, Tcf7l2, Tecpr1, Thrap3, Tiam2, Tnfrsf14, Tnrc18, Trank1, Txnl4b, Ust, Vcp, Wbp2, Wdr83os, Wfikkn1,
Wnk3, Yju2, Zbp1, Zbtb35, Zbtb7c, Zcchc12, Zdhhc18, Zfhx3, Zfp36l2, Zfp385b, Zfp422, Zfp428, Zfp7, Zfp729a, Zfp746, Zfy2, Zswim8
